# Bipolar Disorder C0005586 human GSE5389 sample 302

Organism: Homo sapiens
Source: Enrichr library Disease Perturbations from GEO
Set type: genes differentially expressed in disease samples or models against controls
Resource: http://www.ncbi.nlm.nih.gov/geo/

Up-regulated or higher (205):
APLP1, TTYH1, RPL13, ATP6V0C, RPL7A, TAGLN3, RPL12, MIF, NISCH, EIF3H, ZBTB16, RPS4X, OTUB1, GLUD1, ATP6V1H, PRKCZ, NPTX2, RTL8C, TFRC, RPL29, TUFM, CAMKV, RPS5, XKR8, FXYD6,
NPIPB5, RPL17, GABBR1, HBA1, CCK, EEF2, LOC728392, MAST3, UCHL1, YWHAH, MIR9-1HG, MAP1B, CXXC1, HBB, UBA52, PKD1P1, UQCRC1, ETNPPL, CKB, HSPB1, NDUFB11, ALDOA, CCT7, NOP53, NDUFS5,
KBTBD11, TMSB10, SNHG32, RPL13AP6, AMPH, APOD, EIF1, MMD, ACTG1, BAIAP3, ALDOC, RPS14P3, SCRG1, HMGN2, ECHS1, CFL1, TUBA1C, DNM1, ADIPOR2, P4HTM, RPL3, ENO1, TSPYL2, SLC1A3, FTH1P5,
COX6A1, RPLP0, RPL18AP3, RPL14, MT1E, RPL32, MT1X, RPS6, FTL, CCNP, CHCHD2, NTSR2, GPX4, CBX6, GAPDH, RPSA, ACADVL, CUEDC2, PARP6, LOC100505584, ARPP21, RPL24, RPL23A, HSPA1A, NDUFA3,
RPS19, ATP6V1E1, GNAS, COX6C, RPL19, APOE, PON2, MT1F, SGSM2, NHP2, NPIPA1, IFITM3, GADD45B, POLR2G, NPDC1, SMARCD3, ADAP1, SIRT2, MT1G, SEC31B, CYP46A1, NACA, ATF4, NTRK2, SCG2,
UBC, SPARCL1, COX4I1, NRGN, HLA-A, MT2A, ACTA2, HPCAL1, RPL8, ELOB, RPL13A, PFKM, TUBB4B, EEF1A1, RUSC2, PCSK1N, BAG3, CUTA, RPL4, ATP1B2, TIMP1, CLASRP, RPS11, STUB1, EEF1G,
TTR, RPS12, MLC1, RPL10A, RPL21, RPL35, RPL38, RPS18, TPI1, MT1H, MT1HL1, RPL41, RPL5, PFDN5, PSMB4, RPS2, RPS15, AGT, RPS17, FAM107A, PTTG1IP, UQCR10, CLU, CIRBP, MTCH1,
GFAP, TMEM59L, RGS2, B3GAT1, LZTS3, FAU, SCNM1, CST3, FADS2, LMO3, TUBB3, RGCC, RPS16, TAGLN, CSRP1, MXRA7, AP2S1, RAP1GAP, RPL27A, RPL36, TAF10, GABRB1, TPT1, RPL28, ITM2C,
PCDHGA9, RTN3, MT3, COX5B, AURKAIP1

Down-regulated or lower (395):
A2M, AASDHPPT, ABCA8, ACSL3, ACTR10, ACTR3, ADD3, AGAP1, AKAP11, ANK3, ANKRD46, AP3S1, APP, ARL6IP1, ARL6IP5, ARL8B, ARMC1, ARPP19, ATP1A1, ATP1A2, ATP1B1, ATP2A2, ATP2B1, ATP2B2, ATP5F1E,
ATP5MC3, ATP5PB, ATP5PF, ATP6AP2, ATP6V0E2, ATP6V1A, ATP6V1B2, ATP6V1G2, ATP8A1, ATXN1, B2M, BAALC, BANF1, BASP1, BEX1, BEX4, BHLHE40, BNIP3, BNIP3L, BTBD1, BTBD3, BTBD8, C2CD5, CA2, CADPS2,
CALB1, CALM1, CALM2, CAMLG, CAMTA1, CAP2, CCNI, CDC50A, CDIPT, CDK2AP1, CDKN1B, CELF2, CEP170, CERS6, CHL1, CHN1, CHRM3, CLASP2, CLDND1, CLSTN1, COBL, COX5A, COX7A2, COXFA4, CSDE1,
CSRNP3, CTNNA2, CTNND2, CX3CR1, CYCS, DBNDD2, DCLK1, DDX1, DGKZ, DIP2A, DIRAS2, DNAJA1, DNAJC6, DNM3, DOCK4, DPYSL2, DSTN, DYNC1I1, DYNC1I2, DYNLL1, DYNLRB1, DYNLT3, EFR3A, EGR3, EHBP1,
EHD3, EID1, EIF1AX, EIF1B, EIF4A2, EIF4G2, ELAVL4, ENC1, ENPP2, EPB41L3, EPS15, EVI2A, EXTL2, FAM131A, FAM3C, FBXO9, FBXW7, FEZ1, FEZ2, FGF13, G3BP2, GABARAPL2, GABARAPL3, GABRA1, GAP43,
GDI1, GDI2, GET1, GHITM, GLRB, GNB1, GOLGA7, GPM6A, GPM6B, GPRC5B, GRIA2, GSK3B, GTF2IP1, HAUS2, HIGD1A, HMGB1, HMGN3, HNRNPA1, HNRNPA1P10, HNRNPH1, HNRNPK, HOMER1, HPRT1, HSP90AA1, HSP90AB1,
HSPA2, HSPA8, HSPH1, HTR2A, ID2, INA, IPCEF1, ISCU, ITM2A, ITM2B, ITPR1, KCNB1, KCNK1, KIF5C, KIFAP3, KLK6, KMT5B, KRAS, LANCL1, LARP6, LDB2, LDHA, LDHB, LIMCH1, LIPA,
LMO4, LOC728825, LPAR1, LRRTM2, MAP2K1, MARCHF6, MARCKS, MAT2B, MATR3, MBP, MDH1, MEF2C, MGST3, MLLT11, MOAP1, MOBP, MOG, MORF4, MORF4L1, MORF4L2, MPHOSPH8, MRFAP1L1, MRTFB, MYCBP2, NAP1L1,
NAP1L2, NAP1L3, NBEA, NCALD, NCOA4, NDFIP1, NDRG4, NDUFA5, NDUFB1, NDUFB4, NEFH, NEFL, NEFM, NEUROD6, NPTN, NRCAM, NREP, NRIP3, NRN1, NRXN1, NSF, NUAK1, NUCKS1, NUCLEOLIN, OAT,
OAZ1, OLA1, OLFM1, OMG, OPN3, OSBPL1A, OSBPL8, OXR1, PAPSS1, PBX1, PCDH9, PCMT1, PCP4, PDE8B, PDP1, PDZD2, PEG3, PGK1, PIK3R1, PJA2, PLCB1, PLEKHB1, PLEKHB2, PLK2, PLP1,
PMP2, PNMA1, PNMA2, POMP, PPA1, PPFIA2, PPIA, PPM1H, PPP2CA, PPP3CA, PPT1, PREPL, PRKACB, PRKAR1A, PRKAR2B, PRKCB, PRNP, PSD3, PSMD14, PTGDS, PTGES3, PTPN4, PTPRD, PTPRK, PUM2,
QDPR, RAB11FIP2, RAB1A, RAB2A, RAB40B, RAB6C, RAP2A, RAPGEF4, RAPGEF5, RBFOX1, RCAN2, REEP1, REEP5, RGPD8, RGS4, RGS5, RHOA, RNF11, RNF13, RPH3A, RPL39, RPL9, RPLP1, RPS13, RPS24,
RPS25, RPS27, RPS27A, RPS29, RPS3, RPS7, RRAGA, RTN1, RTN4, RUFY3, SARAF, SATB1, SCG5, SCHIP1, SCRN1, SDCBP, SEC62, SECISBP2L, SELENOP, SELENOW, SEPTIN7, SERINC1, SERINC3, SERPINI1, SEZ6L2,
SH3BGRL, SH3BP5, SHC3, SHTN1, SKP1, SLC12A5, SLC38A2, SLC6A1, SLIT2, SNAP25, SNAP91, SNCA, SNX3, SOBP, SOD1, SORL1, SPCS2P4, SPIN1, SPOCK1, SPP1, SRP9, STMN2, STXBP1, SUB1, SUCLA2,
SUMO2, SUZ12, SV2A, SYBU, SYNJ1, SYT1, TCEAL2, TCEAL4, TCF4, TF, TMEM14A, TMSB4X, TOMM70, TPBG, TPD52, TPPP3, TRIM37, TSPAN13, TSPYL1, TSPYL4, TTC3, TUBA1A, TUBB4A, UBE2D3, UBE2E1,
UBQLN2, UGP2, UGT8, UQCRB, VAPA, VBP1, VSNL1, WASF1, WDR47, WSB2, YPEL5, YWHAB, YWHAE, YWHAQ, YWHAZ, ZBTB18, ZBTB38, ZDHHC11, ZNF365, ZNF91

Study: GSE5389
